Set: DMOG Retina GSE74170
Species: Mus musculus
Database: Enrichr library RNA-Seq Disease Gene and Drug Signatures from GEO
Study: GSE74170
Set type: genes differentially expressed between conditions of a GEO RNA-seq study
Resource: http://www.ncbi.nlm.nih.gov/geo/

Up-regulated or higher (496):
Tle5, Tfrc, Rpl21, Cfl1, Ttyh1, Atp1b2, Fam171b, Kpna2, Btg1, Lbhd1, Nlk, Msi2, Dmd, Rpl6, Ckb, Otud7b, Rpl7, Ptms, Rpl19, Hipk3, Hmgn1, H2ac25, Nr2e3, Tpi1, Vsx2,
Rpl9, Nap1l1, H4c3, Phip, Cadm2, Nrep, Maged1, Nsd1, Rps9, Pitpnm3, Agap1, Icmt, Vcp, Abca4, Ewsr1, Map1b, Chd9, Rp1, Bzw1, Slc2a1, Pitpnm1, Atp6v0c, Ckap5, Hspa5, Ncoa2,
Clcn3, Fkbp4, Pkm, Rps17, Caprin1, Eef1g, H4c8, Tub, Ldha, Atp1a3, Pgk1, Atp5f1b, Calm2, Dpysl3, Dnmt3a, Otx2, Acsl3, Ybx3, Dnajc5, Rlbp1, Ptp4a3, Fth1, Hspa4l, Zfp654, Bbs9,
Rps7, Tuba1b, Stx3, Ssu72, Scd2, RP23-402O17, Ddx6, Anp32e, Rack1, Casz1, Vopp1, Gpm6b, Eif4a1, Atxn7l3b, Kif1a, Arl6, Nopchap1, Dync1li1, Trafd1, Anp32a, Nrl, Cacna2d4, Syt1, Ca2, Rho,
Epb41, Nrxn3, Srsf1, Rpl3, Kdm3a, Rgs9bp, Cnot6, Trib2, Rd3, Gnb1, Pfkl, Wdr6, Adcy1, Rps3a1, Man2a2, Hsp90b1, Pdc, Canx, Rab2a, Tmem59, Egflam, Ndfip1, Mdh1, Cadm1, Agpat3,
Lrp4, Lpcat1, Hnrnph1, Eif4a2, Pafah1b2, Ap2m1, Lpgat1, Dmxl2, Sptbn1, Rgs9, Klhl9, Stag2, Ptprs, Stxbp1, Rpl4, Eid1, Abca1, Kdm5b, Tnpo1, Mif, Plekhb2, Dync1h1, Neurod1, Snrk, Vdac1,
Pebp1, Mtrnr2l7, Pum2, Prox1, Cadm3, Zfp593os, Cltc, Dlg4, Rtn4, Macf1, Tmx1, Hmgn2, Prdx2, Eef2, Arf1, Dstn, Lrit1, Plekhb1, Kif21b, Rdh12, Oxct1, Fam168a, Prom1, Rpl8, Ywhae,
Slc4a7, Rpl13, Rps25, Vldlr, Laptm4b, Nbr1, Mcf2l, Tubb5, Rpl10a, Ubr5, mt-Atp6, Bltp1, Gramd1b, Dhx9, Ndrg3, Oaz1, Tspan3, Hspa8, Pnrc1, Cbx3, Rps18, Dgke, Rps15, Rps14, Top2b,
Mpp4, Rps2, Prph2, Apbb1, Map7, Tpt1, Impdh1, Sgip1, Atp5f1c, Atp2c1, Hp1bp3, Srp54b, mt-Co2, Pfkp, Slc25a5, Pfn2, Rps3, Unc13b, Opn1sw, Rom1, Actg1, Impg2, Noct, Morf4l1, Gpm6a,
Trpm1, Rbm39, H3c6, Epb41l2, Erdr1x, Calm3, Atp6v1b2, Fryl, Ankrd33b, mt-Co3, Marcksl1, Pgam1, Coxfa4, Ano2, Podxl2, Aplp2, Rpl23a, H3f3b, Cdc50a, Fam169a, Rplp0, Glul, Bsg, Gm28438, Rpl13a,
Elovl4, H2ac19, Sf3b1, Aff4, Snap25, Trip12, Unc80, P4ha1, Rp1l1, Ctnnb1, Slc17a7, Dcaf7, Pcmtd2, Hsp90aa1, Lgalsl, Atp6v0e2, Cul4a, Rcvrn, Uba1, Tulp4, Samd11, Tubb2a, Tsc22d1, Sv2b, Gapdh,
Ddx5, Rpl17, Eef1a1, Col4a2, Zranb1, Bnip3l, Psip1, GM15662, Syp, Matr3, Slc1a2, Adipor1, Slc1a3, Tmsb4x, Clasp1, Ppp3ca, Rps4x, Ubb, Ndrg1, Csde1, Set, Hk1, Col4a1, Tma7, Atp5po,
Prkca, Mlf2, Hnrnpk, Spag9, Cngb1, Prelid1, Atp5pb, Nsd2, Gucy2e, Mfge8, Tspan7, Lamp1, Sparc, Ddx17, Btg2, Usp32, Usp9x, Celf2, Tlcd3b, Zfp292, P4hb, Selenot, Usp34, Samd7, H1f4,
Gnas, Xiap, Ywhaq, Hbb-bs, Trib1, Rs1, Hmgb1, Pea15a, Dctn1, Gngt1, Cirbp, Rnf145, Rpl7a, Prpf8, Ncapd2, Hnrnpl, Pgrmc1, Prrc2b, Thra, Taok1, Tomm20, Lin7c, Cnga1, Ank2, Eno1,
Grina, Spon1, Sphkap, Osbp2, Hnrnpf, Marcks, Pde6b, Rpsa, Rpl15, Ywhaz, Ube2d3, Calr, Actb, Narf, Gnb5, Rbbp4, Rufy3, Tmbim6, Nbea, Rpl41, Msi1, Paip1, Pcbp2, Ppp1cb, Serbp1,
Clstn1, Hsp90ab1, Slc38a6, Nisch, Sumo2, Gnb2, Aco2, Nxnl1, Cdc42, Acsl6, Gnb3, Calm1, Kif1b, Ireb2, Atp6v1a, Cox4i1, Cnbp, Purb, Rnf11, Ube3a, Unc119, Rad21, Cdhr1, Rbp3, Ppp2r1a,
Pcbp4, Slc25a4, Skp1, Ncam1, Dpysl2, Med13, Nedd4, Tpd52, Crx, Ttc3, Gm15500, H4c4, Kcnb1, Eif4g2, Cul3, Mib1, Pde6g, Ghitm, Cpe, Tmem229b, Ndnf, Gm28661, Prkar1a, Frmd4b, Ybx1,
H1f2, Nnat, Fasn, Son, Gpx4, Add1, Tmem215, AW549877, Gpr37, Ranbp2, Ccni, Gm20716, Rorb, Srsf3, Hif1a, Rpl18a, Gm12896, Akap11, Ccdc107, Tulp1, Atp2b1, Gpi1, Tmsb10, Mgarp, Ppp1cc,
Rbm3, Gm12895, Crym, Tnrc6b, Ywhab, Kmt2c, Cst3, Ndufs2, Sec62, Ftl1, Ddb1, Ptma, H3f3a, Neurod4, Mrfap1, Rora, Ppia, Pink1, Ppp2ca, Ank3, Mllt6, Hnrnpu, Csnk1a1, Srrm2, Tuba1a,
Pten, Atp5f1a, Nt5e, Isl1, Bcat1, Tet3, Huwe1, Tnks2, Bnip3, Tax1bp1, Plxna2, Ush2a, Madd, Pafah1b1, Aldoa, Ddx3x, Cds2, Chd4, Apc, Serinc1, Trak2

Down-regulated or lower (497):
A2m, A930033H14Rik, Abca9, Abhd14b, Abhd5, Ablim3, AC152063, Acta2, Adarb1, Adgra1, Adgra3, Adgrg1, Adora1, Aebp1, Ahrr, Aldh1a1, Aldh1a3, Anp32b, Apba1, Apobec2, Arglu1, Arhgap44, Arvcf, Asap3, Asl,
Ass1, Atf7ip, Aven, AW822252, B3gnt5, BC027072, Bcam, Bcar3, Bean1, Bend6, Bfsp1, Bfsp2, Bmp15, Bmp2, Btbd10, C1ql3, Nhsl3, Cacng5, Calml4, Cap2, Capn3, Caprin2, Carhsp1, Cbx7, Ccdc163,
Ccdc63, Ccn4, Ccnd2, Ccnq, Cd24a, Cep128, Cep164, Cep63, Cfap70, Cfh, Cgn, Chka, Chrna6, Chst2, Chst3, Cisd3, Clca1, Cldn1, Cldn19, Clec14a, Clec18a, Clic6, Cltrn, Clu, Cnksr1,
Cntnap4, Col11a1, Col17a1, Col18a1, Col1a2, Col26a1, Col3a1, Col6a3, Col8a1, Col8a2, Col9a1, Col9a2, Col9a3, Colec12, Cplx1, Cpq, Cpxm2, Crcp, Cryaa, Cryab, Cryba1, Cryba2, Cryba4, Crybb1, Crybb2,
Crybb3, Cryga, Crygb, Crygc, Crygd, Cryge, Crygf, Crygn, Crygs, Cux2, Cx3cl1, Cyb5r1, D630003M21Rik, Dapl1, Dcaf6, Dcn, Dct, Ddr2, Dhdh, Dio2, Dlgap3, Dnah7b, Dnajb2, Dock5, Dock8,
Dpm1, Duxbl1, Dynlt1-ps1, Eepd1, Efemp1, Eif5b, Ell2, Eln, Elovl6, Elovl7, Emb, Eml2, Eno3, Enpp2, Epb41l4a, Esrrb, Ext1, Ezr, F11r, Fabp5, Fam107a, Mindy4b-ps, Fap, Fbn2,
Fgf1, Fgfr3, Fgfrl1, Fhod3, Flad1, Flrt2, Fmod, Fn3krp, Fntb, Fra10ac1, Fras1, Frmpd1, Fsbp, Fstl1, Gabbr2, Gal3st4, Galnt4, Galnt7, Galntl6, Gas6, Gas7, Gcg, Gckr, Gdap1, Gemin4,
Gja1, Gja3, Gja8, Gje1, Glb1l2, Glp2r, Csnk2a1-ps3, Gm10052, Gm10241, Gm13423, Gm13835, Gm14295, Gm14667, Gm15515, GM17374, Gm19085, GM20721, Gm21985, Gm28437, Gm29011, Gm29216, GM29236, Gm29516, Gm42715, Gm45062,
Gm4724, Gm4792, Gm5641, Gm7334, Gnat1, Gpc3, Gpd1, Gpnmb, Gpr137b, Gpr158, Gprc5b, Grifin, Gsn, Gss, Gstm1, Gstp1, Gucd1, Gulo, Heatr5a, Heph, Hfe, Hlx, Hmgcs2, Hpcal4, Hs6st1,
Htr1b, Htra1, Id2, Ints6l, Iqcb1, Iqgap2, Iqsec3, Itga6, Itga7, Itm2a, Itpr1, Jag1, Kazn, Kcnc4, Kcnd2, Kcnj5, Kif19a, Kif3a, Kif5a, Kifc1, Kifc2, Kifc3, Kitl, Klhl31, Krt18,
Las1l, Lctl, Lenep, Lgi2, Lhfpl4, Lim2, Limd1, Lonrf1, Loxl1, Loxl4, Lrat, Lrit2, Ltbp2, Lum, Lynx1, Lyrm9, Lyve1, Map2, Map7d2, Mboat1, Mc1r, Mdk, Mecom, Mest, Met,
Metap1d, Mfap4, Mfrp, Mgmt, Mip, Mitf, Mmab, Mmachc, Mpp7, mt-Co1, mt-Cytb, mt-Nd2, mt-Nd4l, mt-Nd6, Mylk, Myo1e, Myo1g, Myo7a, Nacc2, Nap1l4, Nap1l5, Nbl1, Ncam2, Nedd4l, Nefh,
Nefl, Nefm, Neurl1a, Niban1, Nid2, Nmnat2, Nol9, Nos3, Npffr1, Npm3, Nuak1, Nucleolin, Nupr1, Oaz3, Obox3, Ogn, Optc, Osbpl3, Pakap, Pcnx2, Pde6a, Pde6c, Per3, Perp, Pgam2,
Pgm5, Pgpep1, Phyh, Pirt, Pitpnc1, Pkp4, Plaat3, Plp1, Pmel, Pmp22, Pnn, Pon1, Pou4f1, Ppara, Ppargc1b, Ppl, Ppp1r9b, Ppp2r5a, Prkcb, Prkcd, Proser2, Prpf38b, Prps2, Prr7, Prx,
Psmd9, Ptgds, Ptges, Ptpru, Rab11fip4, Rab27b, Rab38, Rab3c, Rab3il1, Rabgef1, Racgap1, Rasl11b, Rbfox1, Rbm20, Rbm24, Rdh5, Rgr, Rgs20, Rgs6, Rhbdf2, Rhbdl3, Rhoj, Riiad1, Rims3, Rnf44,
Rock2, RP23-145I16, Rpe65, Rsrp1, S100a4, S100a6, Safb, Saxo6, Scn1a, Scn2b, Scn4a, Scn5a, Scpep1, Sdc3, Sdc4, Sebox, Sema3a, Sema3c, Serpinf1, Sfrp1, Shc1, Shtn1, Sidt2, Sik1, Slc16a12,
Slc16a8, Slc17a6, Slc1a1, Slc22a8, Slc24a1, Slc25a37, Slc26a3, Slc26a7, Slc39a12, Slc4a5, Slc6a13, Slc6a20a, Slco1a4, Slco1c1, Slx1b, Sned1, Snhg11, Snrnp70, Sntb2, Spaca6, Spag5, Sparcl1, Specc1, Spp1, Spred3,
Srd5a2, Srpk1, Stab1, Stag3, Stim2, Stk32a, Stn1, Stra6, Stx4a, Syn2, Syne3, Synj2, Syt15, Syt7, Tbc1d1, Tdrd9, Tent5c, Thbs1, Thoc5, Tmbim1, Tmem132b, Tmem151b, Tmem163, Tmem176a, Tmem176b,
Tmem254, Tmem26, Tmem40, Tmem47, Tmprss11e, Tnfrsf21, Tnfsf13, Tom1, Tph1, Trf, Trhde, Trim37, Tshz2, Tsku, Fam98c, Tspan17, Tspan18, Ttll1, Ttn, Ttr, Tubb6, Tubgcp4, Tyr, Tyro3, Tyrp1,
Ubash3b, Ucp2, Upf3b, Usp33, Vcan, Vit, Vsnl1, Vtn, Whamm, Wls, Wnt7b, Xlr3a, Xlr3b, Zbtb12, Zfp185, Zfp207, Zfp365, Zfpm1, Zic1, Zic2, Zic4, Zswim7, Zxda
